Organism: Homo sapiens
Source: Harmonizome dataset Tahoe Therapeutics Tahoe 100M Perturbation Atlas
Set type: drug perturbation
Association: gene-drug perturbation associations by differential expression of gene following drug perturbation
Measurement: gene expression by RNA-seq

Increased expression (100):
GRAMD1B TXNRD1 TFPI2 AKAP12 PM20D1 WDR43 FGB RTN4 PPP3CA ITGB1 EEF2 PABPC1 PSMD14 SEMA3C NAMPT USP3 PTP4A1 CCNL1 PRKDC HSP90AA1 HDAC9 TPM3 ADAM17 CITED2 YBX3
ZNF292 NCEH1 PLS3 ANKRD28 PDIA6 FAM168A DGKD ECT2 ADGRG6 HSP90AB1 ARL5B BNIP3L TPD52 NUP58 SLC2A3 MKI67 NPM1 FXR1 TFG GPRC5A POTEF SPTBN1 ETS1 CCT5 TOP2A
BCLAF1 MAP4K5 HNRNPU CYP24A1 IFIT2 YBX1 PPP2R2A CHN1 PAWR PFN1 SLC38A2 SPAG9 THBS1 DHX15 RFWD3 WBP11 MSN AP2B1 TRA2B DDAH1 FTH1 ADAM9 PFDN2 PTK2 RNF145
EIF3H EEF1A1 SIN3A XPO1 LAMB1 CYRIB ERRFI1 TAGLN2 FGA NCKAP1 TCERG1 NR4A2 MTMR3 EPB41L2 SEMA3A TMEM123 FGG NOLC1 ANLN HNRNPA1 JAK1 TMED10 PFKP MEMO1 XRCC5

Decreased expression (100):
MT2A, GAPDH, PITPNC1, ROBO2, SAMD4A, VIM, ERO1A, TMSB10, EIF1, TPT1, IER3, HSPA5, FNDC3B, IGFBP3, DOCK4, HLA-B, RPS8, S100A6, AHNAK, SHANK2, KCNMA1, SMOC1, ZSWIM6, FTL, AGAP1,
RPL23, EGFR, S100A10, INTS6, VCL, ARIH1, TRIO, RPL35A, RPL19, ATXN1, MYO1E, RPLP1, UBASH3B, FMNL2, PCNX4, HIVEP2, MORF4L2, RPL31, PTPRJ, KYNU, CYP1B1, DHRSX, EXT1, NF1, RPL37A,
LPP, SQSTM1, SOD2, GBE1, RPL34, RAB7A, PYGL, ARHGAP26, CAVIN1, RPS24, THSD4, HLA-E, RPS27A, GNAS, NFAT5, SPDYA, RPS25, CDK13, CUX1, HLA-A, SNX14, TBC1D8, ACTG1, NUMB, NHSL1,
CMIP, NPAS2, COXFA4L3, RPS16, SLC9A1, CTBP2, CFLAR, NDRG1, SERPINE2, BIRC6, MCL1, ATG7, PATJ, NLK, TAF15, GFPT1, HMGA2, SEC31A, LRCH3, MSRB3, DOCK5, RPL9, CFDP1, SUPT3H, RPL11

Gene list: Omeprazole (sodium)_NCI-H2030
Omeprazole (sodium) perturbation in NCI-H2030 cell line (Tahoe Therapeutics)
